Gene set: LJP005 MDAMB231 3H-mitoxantrone-1.11
Species: Homo sapiens
Database: Enrichr library LINCS L1000 Chem Pert
Set type: genes differentially expressed after treatment with a drug or compound
Resource: https://clue.io/

Up-regulated or higher (56):
COL11A1 ENPP2 MMP9 EGR1 CYBB NMB BAMBI PSAT1 YWHAE CLC AKR1B10 AGRN ASNS THY1 S100P TMT1A CXCL5 FECH ITGAV TPGS2 CA1 SYNGR3 TUSC3 BLNK S100A8
AGT PON2 MMP12 CLEC5A NOTCH3 BASP1 ABCG2 ISYNA1 CPA3 PGGHG TSPAN13 CA2 ALOX5AP H1-0 RASGRP1 SLC1A4 GATM APOE SPINK1 SDC2 RGCC MEIS2 APOC1 MAN1A1 PSPH
CHN1 IGFBP2 FBLN1 S100A9 LCN2 AGTR1

Down-regulated or lower (72):
- ADO (2-aminoethanethiol dioxygenase)
- ADRB2 (adrenoceptor beta 2)
- AHNAK2 (AHNAK nucleoprotein 2)
- ALDH1A3 (aldehyde dehydrogenase 1 family member A3)
- ARL4C (ARF like GTPase 4C)
- AUTS2 (activator of transcription and developmental regulator AUTS2)
- AXL (AXL receptor tyrosine kinase)
- BHLHE40 (basic helix-loop-helix family member e40)
- CCNF (cyclin F)
- CD24 (CD24 molecule)
- CDC42EP3 (CDC42 effector protein 3)
- CDCA4 (cell division cycle associated 4)
- CLEC2B (C-type lectin domain family 2 member B)
- COA1 (cytochrome c oxidase assembly factor 1)
- CXCL14 (C-X-C motif chemokine ligand 14)
- DDIT4 (DNA damage inducible transcript 4)
- DKK1 (dickkopf Wnt signaling pathway inhibitor 1)
- DNAJB1 (DnaJ heat shock protein family (Hsp40) member B1)
- DUSP4 (dual specificity phosphatase 4)
- DUSP5 (dual specificity phosphatase 5)
- DUSP6 (dual specificity phosphatase 6)
- EFNB2 (ephrin B2)
- EIF5 (eukaryotic translation initiation factor 5)
- EREG (epiregulin)
- F2R (coagulation factor II thrombin receptor)
- FHL2 (four and a half LIM domains 2)
- FOSL1 (FOS like 1, AP-1 transcription factor subunit)
- FSTL1 (follistatin like 1)
- FUT8 (fucosyltransferase 8)
- GNAI1 (G protein subunit alpha i1)
- GNAS (GNAS complex locus)
- HMGA2 (high mobility group AT-hook 2)
- IER3 (immediate early response 3)
- IFI16 (interferon gamma inducible protein 16)
- IRS2 (insulin receptor substrate 2)
- ITGA6 (integrin subunit alpha 6)
- JADE2 (jade family PHD finger 2)
- KCNN2 (potassium calcium-activated channel subfamily N member 2)
- KRT19 (keratin 19)
- MAFB (MAF bZIP transcription factor B)
- MKNK2 (MAPK interacting serine/threonine kinase 2)
- MLPH (melanophilin)
- MYC (MYC proto-oncogene, bHLH transcription factor)
- NET1 (neuroepithelial cell transforming 1)
- NFIL3 (nuclear factor, interleukin 3 regulated)
- NKX3-1 (NK3 homeobox 1)
- PARP8 (poly(ADP-ribose) polymerase family member 8)
- PDP1 (pyruvate dehydrogenase phosphatase catalytic subunit 1)
- PHLDA1 (pleckstrin homology like domain family A member 1)
- PIP (prolactin induced protein)
- PLAAT4 (phospholipase A and acyltransferase 4)
- PLK2 (polo like kinase 2)
- POSTN (periostin)
- PTGER4 (prostaglandin E receptor 4)
- RFTN1 (raftlin, lipid raft linker 1)
- RPS11 (ribosomal protein S11)
- SCGB1D2 (secretoglobin family 1D member 2)
- SCGB2A2 (secretoglobin family 2A member 2)
- SFRP1 (secreted frizzled related protein 1)
- SLC20A1 (solute carrier family 20 member 1)
- SLC39A8 (solute carrier family 39 member 8)
- SLC5A3 (solute carrier family 5 member 3)
- SMAD3 (SMAD family member 3)
- SOBP (sine oculis binding protein homolog)
- SPRY2 (sprouty RTK signaling antagonist 2)
- TGFBR2 (transforming growth factor beta receptor 2)
- THBS4 (thrombospondin 4)
- TIPARP (TCDD inducible poly(ADP-ribose) polymerase)
- TM4SF1 (transmembrane 4 L six family member 1)
- VGLL4 (vestigial like family member 4)
- VPS37B (VPS37B subunit of ESCRT-I)
- ZFP36L1 (ZFP36 like 1 zinc finger CCCH-type)
